Gene set: TMEM259
Species: Homo sapiens
Database: Harmonizome dataset CM4AI KOLF21J CRISPRi Gene Perturbation Atlas
Description: transmembrane protein 259.  (NCBI Entrez Gene Database, 91304)
Set type: gene perturbation
Association: gene-gene perturbation associations by differential expression of gene A following perturbation of gene B
Measurement: gene expression by RNA-seq

Increased expression (258):
HTR3E, FOXD1, ADAM2, NAP1L5, PTAFR, ANXA9, WNT16, CD248, HYAL4, FAM178B, AGBL4, CCDC63, HIVEP1, MPPED1, ADAMTS15, NPSR1, OR52N4, GRIN1, MPDU1, KCNS1, FCRL5, BOLA2, CCNP, DHDH, MEIG1,
HES4, SLC15A5, GCKR, GPR55, LRRC8E, AKR1C2, OSR2, HGD, MRPL51, FBXL8, PLIN2, C11orf52, SERPINA12, SSTR1, TMEM176B, OLIG2, DPPA3, CCDC38, SHE, S100A5, LGR5, GNRH1, SPINK14, TRUB2, SLC37A2,
TRPC5OS, AVP, MEIKIN, NOC4L, TCHHL1, CIITA, CRYGN, GPR26, TGFB2, REN, FHL5, AVPR2, ARSI, C1orf146, PARP10, SULT6B1, SCG3, SPATA31H1, CCDC9B, MGAM, SPI1, STX11, FMO2, SLC2A7, TMPRSS6,
ADRB1, OR51M1, KHDC1L, SPADH, POGLUT3, LOC122539214, CFAP119, CPNE8-AS1, CSP2, PRRT1B, MYMK, LHFPL7, TENT5D, NFILZ, CFAP97D1, GARIN1A, JAML, RTL9, SYT15, POU2F3, PCDHA2, PLCXD3, SLC22A16, ATP6V1B2, TPBGL,
SIX1, HLF, FGF21, NVL, PARP3, SLC6A3, KLHL31, PCDHB13, TUBA3D, OR13H1, LRRC71, PGA4, CDS1, SPDYC, MYOT, ADGRB1, PLEKHD1, C1QTNF2, CALCA, EDAR, SLC5A1, TMEM132E, SLC35F3, ERICH6B, HMGCS2,
NIPAL4, CYP4F22, TRIM55, COX6A2, SMR3B, APBB1IP, WNT7B, RNASE13, KLF1, NRM, CH25H, ZNF703, OR56A3, DYDC1, NXNL1, PLXNC1, KLHL6, C11orf91, CXCR6, DGCR6, ALOXE3, RUMY3, VWA3B, GPRC6A, ARHGAP40,
HLA-DMB, LAMB3, LRRN4, ALOX12B, CHMP4B, GALNTL5, ABCE1, CFP, PLA2G2C, GPR149, EFCC1, IL1A, EGR2, FOXC1, MESP1, CRYBA1, ZGLP1, PRH2, PRTN3, DAW1, MYLK2, ART1, SDSL, AIPL1, C5orf46,
LRRC74B, ICAM5, COL22A1, NLRP6, GCM2, GALNT8, PIK3R6, POPDC2, MMP12, TAS2R46, CLCNKA, SPDYE2B, SLX1B, IRX5, KCNJ16, P2RX7, FNDC8, ACOX2, DYTN, FGF8, PHOSPHO1, RTP1, ZNF804B, TECTA, CD22,
MT1H, PRSS21, CARNS1, RDH16, ALS2CL, LGALS14, KLB, ERF, ISM1, MT1X, ZNF264, B3GNT3, ZNF624, PPIL4, MCM6, PACRG, RHOQ, MKKS, CLNS1A, COPS3, KIF3A, CSGALNACT2, ZNHIT6, KBTBD11, GAL,
TENT5B, SNRPF, SNX24, RFTN1, NMD3, XRCC5, CD59, RNF41, IDO1, TIMM50, BICD2, DNAJC21, SHISA9, SORD, RPS7, MT1G, PDXP, TYW2, HDAC4, TRAPPC5, CCNL1, UQCRH, HIRIP3, SRPX, SERPINI1,
REXO1, MYO5C, EEF1A1, CCND1, TSNAX, HIF1A, ZFHX3, CDC16

Decreased expression (123):
- DCDC2B (doublecortin domain containing 2B)
- ENDOD1 (endonuclease domain containing 1)
- IFITM1 (interferon induced transmembrane protein 1)
- ZNF2 (zinc finger protein 2)
- CDKL2 (cyclin dependent kinase like 2)
- SPA17 (sperm autoantigenic protein 17)
- TMEM117 (transmembrane protein 117)
- SLCO2A1 (solute carrier organic anion transporter family member 2A1)
- RABGGTA (Rab geranylgeranyltransferase subunit alpha)
- BARX1 (BARX homeobox 1)
- BNIPL (BCL2 interacting protein like)
- ZNF296 (zinc finger protein 296)
- NHLH2 (nescient helix-loop-helix 2)
- DNAH5 (dynein axonemal heavy chain 5)
- NXF1 (nuclear RNA export factor 1)
- LMO2 (LIM domain only 2)
- PGAP2 (post-GPI attachment to proteins 2)
- DPYSL5 (dihydropyrimidinase like 5)
- OR2A12 (olfactory receptor family 2 subfamily A member 12)
- FBLL1 (fibrillarin like rRNA 2'-O-methyltransferase 1)
- S1PR1 (sphingosine-1-phosphate receptor 1)
- ATP8B4 (ATPase phospholipid transporting 8B4 (putative))
- NPNT (nephronectin)
- ATP6V0A4 (ATPase H+ transporting V0 subunit a4)
- MARK3 (microtubule affinity regulating kinase 3)
- PRB3 (proline rich protein BstNI subfamily 3)
- GJA5 (gap junction protein alpha 5)
- CSRP1 (cysteine and glycine rich protein 1)
- DNAJC5G (DnaJ heat shock protein family (Hsp40) member C5 gamma)
- PADI2 (peptidyl arginine deiminase 2)
- MGARP (mitochondria localized glutamic acid rich protein)
- MAPK11 (mitogen-activated protein kinase 11)
- RBMXL1 (RBMX like 1)
- IKBKG (inhibitor of nuclear factor kappa B kinase regulatory subunit gamma)
- FMO3 (flavin containing dimethylaniline monoxygenase 3)
- GPR68 (G protein-coupled receptor 68)
- ATP10B (ATPase phospholipid transporting 10B (putative))
- TSEN2 (tRNA splicing endonuclease subunit 2)
- HTRA3 (HtrA serine peptidase 3)
- ALX1 (ALX homeobox 1)
- BCL11B (BCL11 transcription factor B)
- NAT2 (N-acetyltransferase 2)
- CITED1 (Cbp/p300 interacting transactivator with ED-rich tail 1)
- SCUBE3 (signal peptide, CUB domain and EGF like domain containing 3)
- NTF4 (neurotrophin 4)
- BLNK (B cell linker)
- GRK7 (G protein-coupled receptor kinase 7)
- PCDHGC3 (protocadherin gamma subfamily C, 3)
- SRGAP1 (SLIT-ROBO Rho GTPase activating protein 1)
- ABTB1 (ankyrin repeat and BTB domain containing 1)
- FRAT1 (FRAT regulator of Wnt signaling pathway 1)
- CD70 (CD70 molecule)
- SCARF2 (scavenger receptor class F member 2)
- CYB5D2 (cytochrome b5 domain containing 2)
- FNDC11 (fibronectin type III domain containing 11)
- IFT80 (intraflagellar transport 80)
- NIP7 (nucleolar pre-rRNA processing protein NIP7)
- SPDYE21 (speedy/RINGO cell cycle regulator family member E21)
- LEFTY1 (left-right determination factor 1)
- HHAT (hedgehog acyltransferase)
- ADPGK (ADP dependent glucokinase)
- ZNF655 (zinc finger protein 655)
- RAB9B (RAB9B, member RAS oncogene family)
- CPLANE2 (ciliogenesis and planar polarity effector complex subunit 2)
- MSH4 (mutS homolog 4)
- UCP2 (uncoupling protein 2)
- FAS (Fas cell surface death receptor)
- C14orf132 (chromosome 14 open reading frame 132)
- MLPH (melanophilin)
- H4C9 (H4 clustered histone 9)
- RPL27A (ribosomal protein L27a)
- NRK (Nik related kinase)
- NCOA2 (nuclear receptor coactivator 2)
- ANKS6 (ankyrin repeat and sterile alpha motif domain containing 6)
- DNAJC13 (DnaJ heat shock protein family (Hsp40) member C13)
- ASB6 (ankyrin repeat and SOCS box containing 6)
- CD200R1L (CD200 receptor 1 like)
- SCLY (selenocysteine lyase)
- TMEM214 (transmembrane protein 214)
- KIAA1549L (KIAA1549 like)
- ARHGAP35 (Rho GTPase activating protein 35)
- HPN (hepsin)
- AKR7A2 (aldo-keto reductase family 7 member A2)
- BAG6 (BAG cochaperone 6)
- GALNTL6 (polypeptide N-acetylgalactosaminyltransferase like 6)
- MPZL3 (myelin protein zero like 3)
- CYYR1 (cysteine and tyrosine rich 1)
- DCDC1 (doublecortin domain containing 1)
- USP18 (ubiquitin specific peptidase 18)
- ST3GAL5 (ST3 beta-galactoside alpha-2,3-sialyltransferase 5)
- ICMT (isoprenylcysteine carboxyl methyltransferase)
- KLF16 (KLF transcription factor 16)
- BSG (basigin (Ok blood group))
- RHOC (ras homolog family member C)
- TFE3 (transcription factor binding to IGHM enhancer 3)
- CALN1 (calneuron 1)
- DPP6 (dipeptidyl peptidase like 6)
- HELB (DNA helicase B)
- NUP37 (nucleoporin 37)
- CRTAC1 (cartilage acidic protein 1)
- PHYKPL (5-phosphohydroxy-L-lysine phospho-lyase)
- TXLNA (taxilin alpha)
- TIMM21 (translocase of inner mitochondrial membrane 21)
- PAQR9 (progestin and adipoQ receptor family member 9)
- TMEM132A (transmembrane protein 132A)
- UNC119 (unc-119 lipid binding chaperone)
- KLHL22 (kelch like family member 22)
- SOD2 (superoxide dismutase 2)
- SNCG (synuclein gamma)
- SNTB1 (syntrophin beta 1)
- CACFD1 (calcium channel flower domain containing 1)
- MMP16 (matrix metallopeptidase 16)
- GAS2 (growth arrest specific 2)
- OTOA (otoancorin)
- NYAP1 (neuronal tyrosine phosphorylated phosphoinositide-3-kinase adaptor 1)
- ZNF610 (zinc finger protein 610)
- ZNF524 (zinc finger protein 524)
- IFIT5 (interferon induced protein with tetratricopeptide repeats 5)
- FBLN7 (fibulin 7)
- INHA (inhibin subunit alpha)
- TIAL1 (TIA1 cytotoxic granule associated RNA binding protein like 1)
- KCNJ2 (potassium inwardly rectifying channel subfamily J member 2)
- ACOXL (acyl-CoA oxidase like)
